HNRNPCL1
Homo sapiens, CM4AI KOLF21J CRISPRi Gene Perturbation Atlas, Harmonizome

Up-regulated genes (243):
CCR7, SGCA, PRSS50, SOX7, HYPK, TMEM196, CDH22, PRSS21, RUNDC3B, SMYD3, GPR20, KANSL1, STK17A, CFAP299, SLC51B, CAMP, GPRC6A, ANKRD61, PCDHA11, DUSP9, ANKRD55, CIMAP1A, AARD, NPR3, APOB,
ACTL10, UBE2H, MSMP, MTARC1, RUNX1T1, CCER2, RASL11B, BMP2, UPK3B, CSMD3, UFM1, PDE6C, PSG11, MOXD1, GLOD5, NOMO3, MAPK15, ZNF843, TBX20, GAK, MPV17L2, SLC35G2, PPP1R27, SLC49A4, C22orf15,
MROH5, SERPINB8, PAG1, NCMAP, MIP, SLC16A13, FANCI, ADAT3, PLVAP, SGO2, CLEC12A, SPACA9, C22orf42, ZNF396, THEM5, DIRAS2, STK24, GJA1, BRME1, MPO, MEIG1, SCN10A, TLR5, CXCL1, LRRC71,
LCN15, HES3, WAS, GOLGA6L4, PPARGC1A, HMX2, KCNE1, CTRL, CXCR5, IPO9, SEL1L2, NCAPH2, HTR3E, PRB3, AGTR1, NR0B1, CFAP74, DRD2, SACK1A, FAM228A, UBE2QL1, RASL10A, AADACL3, ESR1, LZTS3,
CCS, IFIT1B, TFEB, BAG3, ABCC3, OR2I1, PSMF1, DRAM1, SPMAP2L, RBBP7, ABI3, ANXA1, ANKRD7, TPPP2, PDE3B, CD3E, NIBAN3, NCCRP1, GIPC3, GJC2, PCDHB15, FER1L6, TNFSF12, GPR34, SLC6A12,
NPIPA7, TMC3, TSPAN17, GATA4, CEP192, PLA1A, NCAN, PCDH7, CSNK2A3, CCDC80, PAFAH1B1, MYOCOS, TEX19, TTC22, MPC1, DHX16, LY6H, ZNF222, GLUD2, PRELP, TICAM1, ACO2, LPAR5, TP53AIP1, LRRC70,
PLCZ1, COA1, SPHK1, CLCA4, EFCAB12, UBXN4, SMIM32, GGTA1, RNF224, BBS5, ACTA1, PTGS1, TCF15, STK35, CFAP141, ATOH8, NMUR1, CNDP1, ZAP70, KCNV1, TAL2, ALDH3B1, PGBD4, MMP10, ANO10,
GMNC, LINGO2, FBXO40, SEMA4F, KHSRP, ZP1, KRTAP5-11, TAFA3, ZNF544, BFSP2, CXCR2, NQO2, IL32, APOL1, E2F6, MUC6, HAO2, NR1I3, TMEM86A, B4GALT3, SLC26A1, SERPINB4, OR56A4, CLCNKA, SPRYD4,
C10orf105, PRSS22, CD96, FNDC11, MAGED4, NGB, PRB2, LRRN4CL, PLCG1, MYO7B, ICAM2, SLC22A9, NHLRC1, KPNA4, PDE1B, FGF21, ERBB3, ACKR1, IL22RA1, IQCJ, ADAM23, FRMPD1, MZB1, PI15, CSAG1,
SLITRK6, RPS27A, MBD3L1, ZIC4, TFAP2A, LYSMD3, PGA3, TARP, IGLON5, ADAM12, KCNJ1, B3GALT5, PADI1, TTC36, AGXT2, ADPRS, NUPR1, CIITA
